Set: CRCGN015_HEPG2_48H:G23
Species: Homo sapiens
Database: Harmonizome dataset Carcinogenome Chemical Perturbation Carcinogenicity Signatures
Description: 4,8-dihydroxy-2-quinolinecarboxylic acid 33.29 um perturbation at 48 h in HEPG2 (Carcinogenome)
Set type: small molecule perturbation
Association: gene-small molecule perturbation associations by differential expression of gene following small molecule perturbation
Measurement: gene expression by L1000 assay

Increased expression (15):
NR3C1 PRKCQ MEF2C DNMT3A CEBPD PIGB MYL11 SNX11 TNNI1 RASL10A MYH7B MAMLD1 DDN TIPRL TBPL1

Decreased expression (15):
- VDAC1 (voltage dependent anion channel 1)
- TM9SF3 (transmembrane 9 superfamily member 3)
- PLIN2 (perilipin 2)
- LDHD (lactate dehydrogenase D)
- RPS4Y1 (ribosomal protein S4 Y-linked 1)
- S100P (S100 calcium binding protein P)
- HEBP1 (heme binding protein 1)
- ABL1 (ABL proto-oncogene 1, non-receptor tyrosine kinase)
- NLGN4X (neuroligin 4 X-linked)
- DRAP1 (DR1 associated protein 1)
- GPR137B (G protein-coupled receptor 137B)
- ARF5 (ARF GTPase 5)
- TJP2 (tight junction protein 2)
- SMPD3 (sphingomyelin phosphodiesterase 3)
- TRIM13 (tripartite motif containing 13)
